# BRD-K41895714_AS-605240_HT29_24_h_1.11_um

Organism: Homo sapiens
Source: Harmonizome dataset LINCS L1000 CMAP Signatures of Differentially Expressed Genes for Small Molecules
Set type: small molecule perturbation
Association: gene-small molecule associations by differential expression of gene following small molecule perturbation
Measurement: gene expression by L1000 assay

Increased expression (90):
- 1060P11.3
- ABCC5 (ATP binding cassette subfamily C member 5)
- ACKR3 (atypical chemokine receptor 3)
- AKR1C3 (aldo-keto reductase family 1 member C3)
- ANXA4 (annexin A4)
- ARID5B (AT-rich interaction domain 5B)
- BECN1 (beclin 1)
- BEX1 (brain expressed X-linked 1)
- BEX4 (brain expressed X-linked 4)
- BTG1 (BTG anti-proliferation factor 1)
- C1RL (complement C1r subcomponent like)
- CCNG2 (cyclin G2)
- CDC42BPA (CDC42 binding protein kinase alpha)
- CELF2 (CUGBP Elav-like family member 2)
- CXADR (CXADR cell adhesion molecule)
- DAPK1 (death associated protein kinase 1)
- DEPP1 (DEPP autophagy regulator 1)
- DUSP22 (dual specificity phosphatase 22)
- EAPP (E2F associated phosphoprotein)
- EFNA1 (ephrin A1)
- ERBB2 (erb-b2 receptor tyrosine kinase 2)
- ERBB3 (erb-b2 receptor tyrosine kinase 3)
- F13A1 (coagulation factor XIII A chain)
- FAM13A (family with sequence similarity 13 member A)
- FEZ1 (fasciculation and elongation protein zeta 1)
- FOXO4 (forkhead box O4)
- FUCA1 (alpha-L-fucosidase 1)
- GAGE3
- GAS6 (growth arrest specific 6)
- GATD3 (glutamine amidotransferase class 1 domain containing 3)
- GATM (glycine amidinotransferase)
- GLRX (glutaredoxin)
- GLS (glutaminase)
- GRAMD2B (GRAM domain containing 2B)
- GSN (gelsolin)
- H2AC6 (H2A clustered histone 6)
- H2BC12L (H2B clustered histone 12 like)
- HLA-E (major histocompatibility complex, class I, E)
- HMGCS2 (3-hydroxy-3-methylglutaryl-CoA synthase 2)
- HPGD (15-hydroxyprostaglandin dehydrogenase)
- IFI27 (interferon alpha inducible protein 27)
- IFI44L (interferon induced protein 44 like)
- IFITM1 (interferon induced transmembrane protein 1)
- INSIG2 (insulin induced gene 2)
- IRF9 (interferon regulatory factor 9)
- ISG15 (ISG15 ubiquitin like modifier)
- KLHL24 (kelch like family member 24)
- KLHL9 (kelch like family member 9)
- LRIG1 (leucine rich repeats and immunoglobulin like domains 1)
- MCCC1 (methylcrotonyl-CoA carboxylase subunit 1)
- MFAP5 (microfibril associated protein 5)
- MVP (major vault protein)
- NEAT1 (nuclear paraspeckle assembly transcript 1)
- NREP (neuronal regeneration related protein)
- NUPR1 (nuclear protein 1, transcriptional regulator)
- PBLD (phenazine biosynthesis like protein domain containing)
- PFKL (phosphofructokinase, liver type)
- PLCB4 (phospholipase C beta 4)
- PPIC (peptidylprolyl isomerase C)
- PRAME (PRAME nuclear receptor transcriptional regulator)
- QPRT (quinolinate phosphoribosyltransferase)
- RAP1GAP (RAP1 GTPase activating protein)
- RNASE1 (ribonuclease A family member 1, pancreatic)
- RSRP1 (arginine and serine rich protein 1)
- SCP2 (sterol carrier protein 2)
- SELENOW (selenoprotein W)
- SESN1 (sestrin 1)
- SLC26A2 (solute carrier family 26 member 2)
- SLC35E2B (solute carrier family 35 member E2B)
- SLPI (secretory leukocyte peptidase inhibitor)
- SOX4 (SRY-box transcription factor 4)
- SPINK1 (serine peptidase inhibitor Kazal type 1)
- ST6GAL1 (ST6 beta-galactoside alpha-2,6-sialyltransferase 1)
- SULT1A1 (sulfotransferase family 1A member 1)
- SYT17 (synaptotagmin 17)
- TMPRSS2 (transmembrane serine protease 2)
- TNFSF10 (TNF superfamily member 10)
- TOB1 (transducer of ERBB2, 1)
- TOX3 (TOX high mobility group box family member 3)
- TPP1 (tripeptidyl peptidase 1)
- TPSAB1 (tryptase alpha/beta 1)
- TPSB2 (tryptase beta 2)
- TSPAN3 (tetraspanin 3)
- TST (thiosulfate sulfurtransferase)
- TTC3 (tetratricopeptide repeat domain 3)
- TXNIP (thioredoxin interacting protein)
- WDTC1 (WD and tetratricopeptide repeats 1)
- WFDC2 (WAP four-disulfide core domain 2)
- YPEL5 (yippee like 5)
- ZFP36L2 (ZFP36 like 2 zinc finger CCCH-type)

Decreased expression (70):
ABCE1, ACTA2, AIM2, ALDH1A3, ANXA2, APOBEC3G, BGN, BIRC5, C7, CAST, CCNA2, CCR5, CDC25A, CLIC1, CXCL13, CXCL9, CXCR4, DBF4, DCLRE1C, DCN, DDX10, DKK1, DLK1, EGR2, EIF5A,
EPHA2, EREG, FABP5, FN1, FOSL1, G0S2, GAL, GINS2, GZMK, HMGB2, HPRT1, HSPA14, IER3, LBR, LMNB2, MAP2K3, MCM10, MCUB, MMP9, MS4A1, MYLK, NES, NOLC1, NUP98, P2RX5,
PHLDA1, PLAUR, PNP, POLE2, PRF1, PTGDS, RGS5, RPP38, S100A10, SERPINB5, SERPINE2, SLC7A5, SLIT2, SNAI2, SPATS2L, SRM, STK17A, TAGLN, TM4SF1, UBE2C
